Set: CPC017 PHH 24H-cinnarizine-10.0
Species: Homo sapiens
Database: Enrichr library LINCS L1000 Chem Pert
Set type: genes differentially expressed after treatment with a drug or compound
Resource: https://clue.io/

Up-regulated or higher (44):
ATG4A, PMP22, WSB2, PNKP, FUT9, CREBBP, JMJD6, REEP4, ARHGAP11A, DPF2, KHDC4, NPBWR2, EPS8, RASGRF1, KBTBD11, WNT7A, P2RY14, ATP6V1C1, ECEL1, RB1, GAPDH, HIF1A, KRIT1, AQP9, SLC35A1,
RREB1, NR0B1, CD4, INTS3, RPA1, P2RY2, APOOL, NR0B2, NPC1, KDM4A, CDK10, CIRBP, PPP6R1, RBCK1, SOX11, NPEPL1, ITGB3, NR2F6, DYRK1B

Down-regulated or lower (34):
- AAK1 (AP2 associated kinase 1)
- POLD4 (DNA polymerase delta 4, accessory subunit)
- CERS4 (ceramide synthase 4)
- ZMIZ1 (zinc finger MIZ-type containing 1)
- NT5C (5', 3'-nucleotidase, cytosolic)
- DNAH17 (dynein axonemal heavy chain 17)
- CEBPZ (CCAAT enhancer binding protein zeta)
- FGA (fibrinogen alpha chain)
- TGFB2 (transforming growth factor beta 2)
- PRB1 (proline rich protein BstNI subfamily 1)
- PYGL (glycogen phosphorylase L)
- FNDC3A (fibronectin type III domain containing 3A)
- ABHD6 (abhydrolase domain containing 6, acylglycerol lipase)
- ASGR2 (asialoglycoprotein receptor 2)
- CSTF1 (cleavage stimulation factor subunit 1)
- NFIL3 (nuclear factor, interleukin 3 regulated)
- ZNF512B (zinc finger protein 512B)
- ZNF821 (zinc finger protein 821)
- ABCA1 (ATP binding cassette subfamily A member 1)
- C6orf47 (chromosome 6 open reading frame 47)
- LOC644450
- CNNM3 (cyclin and CBS domain divalent metal cation transport mediator 3)
- NPM1 (nucleophosmin 1)
- ZNF148 (zinc finger protein 148)
- IGHM (immunoglobulin heavy constant mu)
- ATP2A3 (ATPase sarcoplasmic/endoplasmic reticulum Ca2+ transporting 3)
- STAT5B (signal transducer and activator of transcription 5B)
- BAMBI (BMP and activin membrane bound inhibitor)
- IDUA (alpha-L-iduronidase)
- NUP133 (nucleoporin 133)
- AQP1 (aquaporin 1 (Colton blood group))
- EMC7 (ER membrane protein complex subunit 7)
- BAHD1 (bromo adjacent homology domain containing 1)
- IFT81 (intraflagellar transport 81)
